CPC016 MCF7 6H-sr-95639a-10.0
Homo sapiens, Enrichr library LINCS L1000 Chem Pert

Set type: genes differentially expressed after treatment with a drug or compound
Resource: https://clue.io/

Up-regulated or higher (65):
ENDOU, BIRC3, GNG5, KCNK15, CYCS, KCTD12, TAPBPL, ZNF365, APOA1, PPP2R5D, ATOSB, MYO1F, KRT4, MEAK7, MVB12B, ARID4B, PIP4K2A, NPAT, PPP2R5B, ATXN10, ABI2, HTR5A, DPYSL4, FOXM1, STK39,
CFAP68, PDE4DIP, BGN, AKR1A1, NTS, SYNRG, JMJD7, LOC440792, DEFB1, SIGLEC8, MAPRE3, COPS8, SPICE1, KDM4A, AOX1, ZNF329, CAPG, AKIRIN2-AS1, COPS7B, VAMP2, LEPR, ADAMTS8, ACBD3, SHTN1, PRKCI,
NCKAP1, KPNB1, TGFB1, PLEKHH3, PIGF, LOC440434, CTSE, KIF17, KCNMA1, BNC2, KDELR2, ADRA1A, INF2, CUL4B, TNFAIP8

Down-regulated or lower (41):
- ADGRB1 (adhesion G protein-coupled receptor B1)
- AGXT (alanine--glyoxylate aminotransferase)
- ALDOB (aldolase, fructose-bisphosphate B)
- ALMS1 (ALMS1 centrosome and basal body associated protein)
- AMPH (amphiphysin)
- ANXA11 (annexin A11)
- AOX1 (aldehyde oxidase 1)
- APOO (apolipoprotein O)
- ARRB2 (arrestin beta 2)
- ASMT (acetylserotonin O-methyltransferase)
- ATP2A3 (ATPase sarcoplasmic/endoplasmic reticulum Ca2+ transporting 3)
- ATXN7L1 (ataxin 7 like 1)
- B9D2 (B9 domain containing 2)
- BABAM2 (BRISC and BRCA1 A complex member 2)
- BAHD1 (bromo adjacent homology domain containing 1)
- BAZ1B (bromodomain adjacent to zinc finger domain 1B)
- C2 (complement C2)
- CACNB1 (calcium voltage-gated channel auxiliary subunit beta 1)
- CAPNS1 (calpain small subunit 1)
- CASP10 (caspase 10)
- CCDC33 (coiled-coil domain containing 33)
- CCNC (cyclin C)
- CD7 (CD7 molecule)
- CDK16 (cyclin dependent kinase 16)
- CENPN (centromere protein N)
- CIB2 (calcium and integrin binding family member 2)
- CLCN7 (Cl-/H+ antiporter 7)
- DNTTIP2 (deoxynucleotidyltransferase terminal interacting protein 2)
- DRD1 (dopamine receptor D1)
- FUBP1 (far upstream element binding protein 1)
- GAR1 (GAR1 ribonucleoprotein)
- GM2A (ganglioside GM2 activator)
- H4C4 (H4 clustered histone 4)
- HADHA (hydroxyacyl-CoA dehydrogenase trifunctional multienzyme complex subunit alpha)
- HCG4B (HLA complex group 4B)
- IKBKE (inhibitor of nuclear factor kappa B kinase subunit epsilon)
- ITGA8 (integrin subunit alpha 8)
- JADE2 (jade family PHD finger 2)
- NPAS1 (neuronal PAS domain protein 1)
- RETREG2 (reticulophagy regulator family member 2)
- STK10 (serine/threonine kinase 10)
